CPC019 PC3 6H-BRD-K33045404-10.0
Homo sapiens, Enrichr library LINCS L1000 Chem Pert

Set type: genes differentially expressed after treatment with a drug or compound
Resource: https://clue.io/

Up-regulated or higher (31):
HDAC6, CCR9, OPRM1, SMNDC1, NRG1, TMT1A, ATG12, LAMB4, SLC26A1, ARHGAP28, NPM1, ARHGEF18, EIF1AX, CLCNKB, RETREG2, COPS8, COPS7B, HSD17B11, DDX31, CA4, PTK2B, ZSCAN2, NOS3, RRAGA, TIMELESS,
CRY2, CALHM2, CHKB, LOC100508797, ATF1, LRPAP1

Down-regulated or lower (11):
CIAO3, STAT5B, ARL3, COL5A1, RECK, MAPKAPK2, TRAPPC11, NUS1P3, TDRD3, ARHGEF40, ATXN7L1
